Organism: Homo sapiens
Source: Enrichr library LINCS L1000 Chem Pert Consensus Sigs
Set type: genes differentially expressed after treatment with a drug or compound
Resource: https://maayanlab.cloud/sigcom-lincs/#/Download

Up-regulated or higher (247):
ABCG2, ACTA2, ACTG2, ADGRG2, AKR7A2, ALDH3A1, AMDHD2, ANO1, ANOS1, ANXA10, ANXA4, ANXA6, AOPEP, APOBEC3G, AQP3, ARMCX6, ATP11B, BAX, BCAS1, BHLHE41, BLNK, BPHL, C2CD5, CACNA2D2, CALML3,
CALML5, CAPN3, CCL20, CD52, CDC45, CDH11, CDK6, CENPU, CHD1L, CHN1, CLCA2, CLEC11A, COG7, COL14A1, COL16A1, COL6A3, COL7A1, COLEC12, COMMD3, COXFA4L2, CROT, CSRP2, CSTA, CTNND1, CTSH,
CTSK, CX3CR1, CYP4B1, DAPK1, DEGS1, DENND1B, DHRS2, DLK1, DNAJB1, DNAJB6, DOCK4, DPYSL2, DST, DTL, EGFL6, EIF5, EMP2, EMP3, ENTPD1, EPN2, EVI2A, FABP5, FADD, FGFR1, FKBP14,
GALNT1, GALNT11, GAMT, GGCT, GINS1, GINS2, GINS4, GLIPR1, GMDS, GOLGA8A, GPNMB, GPR183, GRB7, GRK5, GSDMB, GTPBP8, GUCY1A1, HCLS1, HK2, HLA-DQA1, HMG20B, HOMER2, HOPX, HOXC6, HPCAL1,
HPGD, HSPA14, HSPA2, IER5, IFNGR1, IFT81, IGFBP4, IL11RA, IL13RA1, IL6R, INAVA, ITM2C, KDM5D, KIT, KRR1, KRT13, KRT15, KRT7, KYNU, LAMA4, LGR4, LIG1, LITAF, LPAR6, LPXN,
LTB, LY6D, LYPD3, LYZ, MAF, MAGEA3, MAGEA6, MAN2B1, MAT2A, MBP, MCM7, MEOX2, MIS18A, MNAT1, MORC4, MPHOSPH6, MUC5AC, MX2, MYBPC1, MYLK, MYRF, NAA15, NAE1, NEBL, NELL2,
NFKB2, NPIPB3, NTRK2, NVL, OLFML1, OPN3, OSBPL1A, OSBPL3, OSGEP, PACSIN3, PBK, PDE10A, PHTF2, PITX1, PLAC8, PLCB3, PLEKHJ1, PLPPR4, PLXDC1, PLXNA1, PNN, POGLUT2, POU2AF1, PPFIBP2, PRKACB,
PSMD10, PSMD3, PSME4, PTGER4, PTN, PTP4A3, RAB27A, RAD51AP1, RAMP1, RCBTB2, REV3L, RFC2, RFC5, RGS10, RGS5, RNASE6, RNASET2, RPS4Y1, RRM2, RSRC1, RUNX3, S100A7, SAMD4A, SAMSN1, SCGB2A2,
SDC1, SDC2, SELENOP, SEMA5A, SERPINB3, SERPINB4, SERPINF1, SIRAL2, SIX1, SIX2, SLC2A5, SLC38A6, SMAD3, SNAI2, SPAG16, SPOCK2, SRGN, SRSF6, TACC2, TACSTD2, TARDBP, TFAP2C, TFF1, TFF3, TFRC,
TGFBR3, TIMM13, TMEM176B, TMEM45A, TMEM63A, TMT1A, TREM2, TRIAP1, TRIO, TSPYL5, UCP2, UPK3B, USP36, VAMP8, VDAC1, WASHC4, YTHDF1, ZMIZ1, ZNF224, ZNF395, ZNF586, ZNF652

Down-regulated or lower (245):
ADAMTS1, ADD2, AHSP, AMIGO2, AMOTL2, ANKRD27, ANP32E, ANXA3, AOC1, AP2B1, APOD, ARG2, ARHGEF3, ASNS, ATF4, ATP6AP2, ATP6V1C1, ATP6V1D, BASP1, BCL2L13, BEX4, BLVRB, C1S, CA2, CASP2,
CAST, CCDC6, CCL2, CCNG2, CCNI, CD14, CD177, CD200, CDH2, CDK19, CEACAM1, CEACAM6, CEBPG, CFB, CFI, CHAC1, CLC, CLTC, COMP, CSNK2A1, CST3, CTDSP2, CTH, CTSG, CXCL10,
CYP27B1, DBN1, DCBLD2, DEPP1, DKK1, DNAJA3, DNAJC12, DNAJC6, DYSF, EAPP, EFR3A, EGR1, ELOVL5, ENPP4, FASTKD5, FAXDC2, FBXL5, FBXO11, FBXO21, FEZ1, FGF9, FHL1, FHOD3, FKBP1B, FSTL1,
G0S2, GOLM1, GOLT1B, GPC4, GPM6A, GPX3, GRPEL1, GSTM3, GULP1, HACD3, HBB, HBD, HERPUD1, HNRNPH2, HOXB2, HOXB7, HPRT1, HSD3B2, HSPA5, ID3, IDO1, IFITM2, IGFBP2, IGFBP5, IL6ST,
IRS2, ITGA3, ITGB4, JUNB, KANK1, KCTD5, KHDRBS3, KIF21B, KLF10, KLK10, KLK11, KRAS, LCN2, LDOC1, LEPR, LGALS1, LGALS3BP, LIPG, LXN, LYVE1, MALL, MAP1LC3B, MBNL2, MICAL2, MLLT11,
MN1, MOCOS, MPO, MRPS16, MS4A3, MSX1, MT1E, MT1G, MT1HL1, MYB, NCAM1, NFE2, NKX2-1, NKX3-1, NPTX1, NPTX2, NPY1R, NR4A2, NRN1, NUP58, OLFM4, ORC1, OSBPL10, PAM, PCK1,
PCLO, PCP4, PDE2A, PDE8B, PDP1, PFKFB3, PFKM, PGGHG, PIGV, PLAT, PLCB1, PLIN1, PPBP, PPIC, PRDX2, PRG2, PRKAR2B, PROM1, PTCH1, PTGS2, RCN1, REEP1, RNASE2, RNASE3, RNF5,
RTN4, S100A12, S100A6, SATB2, SCD, SCPEP1, SCUBE2, SERPINE2, SERPING1, SIAH2, SIRT3, SLC16A1, SLC25A14, SLC26A2, SLC38A1, SLC38A2, SLC47A1, SLC4A4, SLC7A1, SLC7A5, SLPI, SMC1A, SORBS1, SORBS2, SPOCK1,
SPON1, SRP9, SST, SSX2IP, ST6GALNAC5, STAM, STC2, STEAP1, STK26, STXBP2, TAL1, TFPI2, TFR2, TGFB1, TLR4, TM9SF3, TMEM47, TMSB15A, TNFSF10, TNIP1, TOB2, TPBG, TRIB3, TRIM58, TSC22D1,
TSPAN13, TSPAN7, TST, TXNIP, UBB, UBE2D1, UBQLN2, UCHL1, UFM1, VAMP2, VCAN, VEZF1, VLDLR, VTCN1, WDTC1, XBP1, XK, ZBTB18, ZFAND5, ZFP36L1

Gene list: Alverine
